Organism: Homo sapiens
Source: Enrichr library LINCS L1000 Chem Pert
Set type: genes differentially expressed after treatment with a drug or compound
Resource: https://clue.io/

Up-regulated or higher (141):
- ASAH1 (N-acylsphingosine amidohydrolase 1)
- IFRD1 (interferon related developmental regulator 1)
- CYP51A1 (cytochrome P450 family 51 subfamily A member 1)
- GTPBP1 (GTP binding protein 1)
- DNAH3 (dynein axonemal heavy chain 3)
- ARTN (artemin)
- HK1 (hexokinase 1)
- PAGR1 (PAXIP1 associated glutamate rich protein 1)
- ARHGAP25 (Rho GTPase activating protein 25)
- AK2 (adenylate kinase 2)
- FTSJ1 (FtsJ RNA 2'-O-methyltransferase 1)
- ACTG1 (actin gamma 1)
- JAG2 (jagged canonical Notch ligand 2)
- BHLHE40 (basic helix-loop-helix family member e40)
- TCTA (T cell leukemia translocation altered)
- BTF3P11 (basic transcription factor 3 pseudogene 11)
- CCNA2 (cyclin A2)
- SKP1 (S-phase kinase associated protein 1)
- CTSL (cathepsin L)
- ADAP1 (ArfGAP with dual PH domains 1)
- DTNA (dystrobrevin alpha)
- PPP1CA (protein phosphatase 1 catalytic subunit alpha)
- GOLPH3L (golgi phosphoprotein 3 like)
- HS2ST1 (heparan sulfate 2-O-sulfotransferase 1)
- AMDHD2 (amidohydrolase domain containing 2)
- COMMD4 (COMM domain containing 4)
- RECK (reversion inducing cysteine rich protein with kazal motifs)
- DENR (density regulated re-initiation and release factor)
- EI24 (EI24 autophagy associated transmembrane protein)
- NPR1 (natriuretic peptide receptor 1)
- WNT6 (Wnt family member 6)
- CEP104 (centrosomal protein 104)
- GCG (glucagon)
- IFI16 (interferon gamma inducible protein 16)
- ACAN (aggrecan)
- ATP2C1 (ATPase secretory pathway Ca2+ transporting 1)
- KIAA0485
- BRD4 (bromodomain containing 4)
- TP53 (tumor protein p53)
- KIF2C (kinesin family member 2C)
- JPT2 (Jupiter microtubule associated homolog 2)
- CAPN10 (calpain 10)
- DDR2 (discoidin domain receptor tyrosine kinase 2)
- TAF1D (TATA-box binding protein associated factor, RNA polymerase I subunit D)
- EXD3 (exonuclease 3'-5' domain containing 3)
- ABCF2 (ATP binding cassette subfamily F member 2)
- HRH1 (histamine receptor H1)
- HUNK (hormonally up-regulated Neu-associated kinase)
- RTL8C (retrotransposon Gag like 8C)
- ERO1B (endoplasmic reticulum oxidoreductase 1 beta)
- CASP6 (caspase 6)
- KLHL9 (kelch like family member 9)
- GCLC (glutamate-cysteine ligase catalytic subunit)
- ETV2 (ETS variant transcription factor 2)
- SLC39A8 (solute carrier family 39 member 8)
- GCAT (glycine C-acetyltransferase)
- ACAP1 (ArfGAP with coiled-coil, ankyrin repeat and PH domains 1)
- ELP4 (elongator acetyltransferase complex subunit 4)
- CTTN (cortactin)
- GART (phosphoribosylglycinamide formyltransferase, phosphoribosylglycinamide synthetase, phosphoribosylaminoimidazole synthetase)
- RAD50 (RAD50 double strand break repair protein)
- COPS2 (COP9 signalosome subunit 2)
- RHO (rhodopsin)
- RAE1 (ribonucleic acid export 1)
- CHRM3 (cholinergic receptor muscarinic 3)
- AMHR2 (anti-Mullerian hormone receptor type 2)
- ALDH1L1 (aldehyde dehydrogenase 1 family member L1)
- PROM1 (prominin 1)
- MLEC (malectin)
- FRS2 (fibroblast growth factor receptor substrate 2)
- LINC00574 (long independently transcribed non-coding RNA 574)
- ADK (adenosine kinase)
- AKAP13 (A-kinase anchoring protein 13)
- CCKAR (cholecystokinin A receptor)
- BNIP1 (BCL2 interacting protein 1)
- GREM1 (gremlin 1, DAN family BMP antagonist)
- GABBR2 (gamma-aminobutyric acid type B receptor subunit 2)
- ILRUN (inflammation and lipid regulator with UBA-like and NBR1-like domains)
- SLC25A46 (solute carrier family 25 member 46)
- COL19A1 (collagen type XIX alpha 1 chain)
- FUBP1 (far upstream element binding protein 1)
- ARHGEF17 (Rho guanine nucleotide exchange factor 17)
- CNTN2 (contactin 2)
- FEZ2 (fasciculation and elongation protein zeta 2)
- ENTREP3 (endosomal transmembrane epsin interactor 3)
- FUS (FUS DNA/RNA binding protein)
- CTNNAL1 (catenin alpha like 1)
- WIPI1 (WD repeat domain, phosphoinositide interacting 1)
- ANGEL2 (angel homolog 2)
- CLEC4A (C-type lectin domain family 4 member A)
- CYP2E1 (cytochrome P450 family 2 subfamily E member 1)
- CGREF1 (cell growth regulator with EF-hand domain 1)
- PCK2 (phosphoenolpyruvate carboxykinase 2, mitochondrial)
- HSPB1 (heat shock protein family B (small) member 1)
- PRDM14 (PR/SET domain 14)
- GRIK1 (glutamate ionotropic receptor kainate type subunit 1)
- UCP3 (uncoupling protein 3)
- ADCYAP1 (adenylate cyclase activating polypeptide 1)
- CA4 (carbonic anhydrase 4)
- TBC1D31 (TBC1 domain family member 31)
- CEBPD (CCAAT enhancer binding protein delta)
- FBXO21 (F-box protein 21)
- RELB (RELB proto-oncogene, NF-kB subunit)
- ASCL3 (achaete-scute family bHLH transcription factor 3)
- CLASP2 (cytoplasmic linker associated protein 2)
- AGK (acylglycerol kinase)
- GREM2 (gremlin 2, DAN family BMP antagonist)
- ALDH6A1 (aldehyde dehydrogenase 6 family member A1)
- CCKBR (cholecystokinin B receptor)
- CD6 (CD6 molecule)
- DST (dystonin)
- DUSP22 (dual specificity phosphatase 22)
- POP4 (POP4 ribonuclease P/MRP subunit)
- COL1A2 (collagen type I alpha 2 chain)
- NNT (nicotinamide nucleotide transhydrogenase)
- EDA (ectodysplasin A)
- TMCC1 (transmembrane and coiled-coil domain family 1)
- ZNF451 (zinc finger protein 451)
- MRM2 (mitochondrial rRNA methyltransferase 2)
- ZWINT (ZW10 interacting kinetochore protein)
- CALD1 (caldesmon 1)
- PRR14 (proline rich 14)
- C5 (complement C5)
- DNM1L (dynamin 1L)
- NPR2 (natriuretic peptide receptor 2)
- CRTC1 (CREB regulated transcription coactivator 1)
- CLN5 (CLN5 lysosomal BMP synthase)
- BTN3A2 (butyrophilin subfamily 3 member A2)
- TCP11L1 (t-complex 11 like 1)
- GRM4 (glutamate metabotropic receptor 4)
- LINC00472 (long independently transcribed non-coding RNA 472)
- CNTN5 (contactin 5)
- CLIP1 (CAP-Gly domain containing linker protein 1)
- NVL (nuclear VCP like)
- ZWILCH (zwilch kinetochore protein)
- AMACR (alpha-methylacyl-CoA racemase)
- EYA2 (EYA transcriptional coactivator and phosphatase 2)
- HDAC6 (histone deacetylase 6)
- EXT2 (exostosin glycosyltransferase 2)
- ANK1 (ankyrin 1)
- CDH2 (cadherin 2)

Down-regulated or lower (115):
- ANP32A (acidic nuclear phosphoprotein 32 family member A)
- ATP6V1A (ATPase H+ transporting V1 subunit A)
- ADRB2 (adrenoceptor beta 2)
- MICALL1 (MICAL like 1)
- AKR7A2 (aldo-keto reductase family 7 member A2)
- TENT4A (terminal nucleotidyltransferase 4A)
- SMC4 (structural maintenance of chromosomes 4)
- FANCC (FA complementation group C)
- BDH2 (3-hydroxybutyrate dehydrogenase 2)
- BFSP2 (beaded filament structural protein 2)
- RFX5 (regulatory factor X5)
- CPEB1 (cytoplasmic polyadenylation element binding protein 1)
- ST8SIA2 (ST8 alpha-N-acetyl-neuraminide alpha-2,8-sialyltransferase 2)
- HLTF (helicase like transcription factor)
- ESR1 (estrogen receptor 1)
- C2 (complement C2)
- MAIP1 (matrix AAA peptidase interacting protein 1)
- FAM215A (family with sequence similarity 215 member A)
- BZW1 (basic leucine zipper and W2 domains 1)
- CIZ1 (CDKN1A interacting zinc finger protein 1)
- BCL2L1 (BCL2 like 1)
- CBFA2T2 (CBFA2/RUNX1 partner transcriptional co-repressor 2)
- MAP2K7 (mitogen-activated protein kinase kinase 7)
- CNIH1 (cornichon family member 1)
- CCPG1 (cell cycle progression 1)
- CDK7 (cyclin dependent kinase 7)
- EXOSC4 (exosome component 4)
- EIF3H (eukaryotic translation initiation factor 3 subunit H)
- CLTA (clathrin light chain A)
- TRAM2 (translocation associated membrane protein 2)
- NKAPD1 (NKAP domain containing 1)
- GRN (granulin precursor)
- ALDOB (aldolase, fructose-bisphosphate B)
- EIF2B2 (eukaryotic translation initiation factor 2B subunit beta)
- ALOX12 (arachidonate 12-lipoxygenase, 12S type)
- LPGAT1 (lysophosphatidylglycerol acyltransferase 1)
- FOLH1 (folate hydrolase 1)
- FTCD (formimidoyltransferase cyclodeaminase)
- EED (embryonic ectoderm development)
- TIMM9 (translocase of inner mitochondrial membrane 9)
- OARD1 (O-acyl-ADP-ribose deacylase 1)
- ANXA11 (annexin A11)
- ACTR5 (actin related protein 5)
- COPZ2 (coat protein complex I subunit zeta 2)
- FLJ11292
- DDB2 (damage specific DNA binding protein 2)
- EXOSC2 (exosome component 2)
- BMP5 (bone morphogenetic protein 5)
- AURKA (aurora kinase A)
- AMZ2 (archaelysin family metallopeptidase 2)
- APC2 (APC regulator of Wnt signaling pathway 2)
- SIRT3 (sirtuin 3)
- PTK2 (protein tyrosine kinase 2)
- IKBKE (inhibitor of nuclear factor kappa B kinase subunit epsilon)
- ABCA4 (ATP binding cassette subfamily A member 4)
- GDF10 (growth differentiation factor 10)
- CDH15 (cadherin 15)
- BATF (basic leucine zipper ATF-like transcription factor)
- EXOSC5 (exosome component 5)
- NOTCH1 (notch receptor 1)
- PTK2B (protein tyrosine kinase 2 beta)
- COX5B (cytochrome c oxidase subunit 5B)
- AMH (anti-Mullerian hormone)
- FLJ42627 (uncharacterized LOC645644)
- LDAH (lipid droplet associated hydrolase)
- DRAM1 (DNA damage regulated autophagy modulator 1)
- ACYP2 (acylphosphatase 2)
- CHAF1B (chromatin assembly factor 1 subunit B)
- HMGCS1 (3-hydroxy-3-methylglutaryl-CoA synthase 1)
- EDF1 (endothelial differentiation related factor 1)
- C6orf47 (chromosome 6 open reading frame 47)
- USP7 (ubiquitin specific peptidase 7)
- GUCY1A2 (guanylate cyclase 1 soluble subunit alpha 2)
- GYG2 (glycogenin 2)
- DTNB (dystrobrevin beta)
- H2AC6 (H2A clustered histone 6)
- CALML4 (calmodulin like 4)
- ANXA5 (annexin A5)
- COL11A2 (collagen type XI alpha 2 chain)
- MAPK13 (mitogen-activated protein kinase 13)
- PEX11A (peroxisomal biogenesis factor 11 alpha)
- GPX7 (glutathione peroxidase 7)
- SINHCAF (SIN3-HDAC complex associated factor)
- GFRA2 (GDNF family receptor alpha 2)
- GPC4 (glypican 4)
- ARL1 (ARF like GTPase 1)
- STIMATE (STIM activating enhancer)
- FNBP1 (formin binding protein 1)
- CFLAR (CASP8 and FADD like apoptosis regulator)
- GAPDH (glyceraldehyde-3-phosphate dehydrogenase)
- NCK2 (NCK adaptor protein 2)
- CA12 (carbonic anhydrase 12)
- CROCC (ciliary rootlet coiled-coil, rootletin)
- BBS4 (Bardet-Biedl syndrome 4)
- PTPRC (protein tyrosine phosphatase receptor type C)
- HADHA (hydroxyacyl-CoA dehydrogenase trifunctional multienzyme complex subunit alpha)
- COLGALT2 (collagen beta(1-O)galactosyltransferase 2)
- HEBP1 (heme binding protein 1)
- ITGB3BP (integrin subunit beta 3 binding protein)
- ARAP3 (ArfGAP with RhoGAP domain, ankyrin repeat and PH domain 3)
- COASY (Coenzyme A synthase)
- ALOX12B (arachidonate 12-lipoxygenase, 12R type)
- CR2 (complement C3d receptor 2)
- GGTLC2 (gamma-glutamyltransferase light chain 2)
- ARHGAP28 (Rho GTPase activating protein 28)
- DNAJC9 (DnaJ heat shock protein family (Hsp40) member C9)
- SDHB (succinate dehydrogenase complex iron sulfur subunit B)
- BCL6 (BCL6 transcription repressor)
- EXT2 (exostosin glycosyltransferase 2)
- MBTPS1 (membrane bound transcription factor peptidase, site 1)
- DNAI2 (dynein axonemal intermediate chain 2)
- TMEM258 (transmembrane protein 258)
- CCL8 (C-C motif chemokine ligand 8)
- CASK (calcium/calmodulin dependent serine protein kinase)
- CREBBP (CREB binding lysine acetyltransferase)

Gene list: CPC006 PC3 24H-ku-0063794-10.0
